Set: Elimusertib hydrochloride_hTERT-HPNE
Species: Homo sapiens
Database: Harmonizome dataset Tahoe Therapeutics Tahoe 100M Perturbation Atlas
Description: Elimusertib hydrochloride perturbation in hTERT-HPNE cell line (Tahoe Therapeutics)
Set type: drug perturbation
Association: gene-drug perturbation associations by differential expression of gene following drug perturbation
Measurement: gene expression by RNA-seq

Increased expression (100):
FN1 MYH9 HMGA2 COL6A1 HIVEP2 KCNMA1 SOD2 PRELID2 VEGFA PPP1R15A ZSWIM6 GBE1 VCL INTS6 NAV2 MAGI2 ZBTB38 HDAC9 HLA-E EXT1 RBMS3 PALM2AKAP2 HERC4 ROBO2 CEMIP
BNIP3L MCL1 FMNL2 CALR PABPC1 FNDC3A MAML2 HNRNPA1 NFE2L1 AKAP12 TIMP2 MYO1E FLNA TRIO PICALM PLEC ATP1B3 ANKRD12 ATF4 RUNX1 CAMK2D MT2A SIPA1L1 NOTCH2 IMMP2L
GYS1 FERMT2 MACF1 FER CDPF1 ATP2B1 PLOD2 TNS1 SPTAN1 PDLIM5 EDIL3 APLP2 DPYSL2 SVIL KIAA1217 FLNB NAV1 FNDC3B AEBP2 ZBTB20 MYO9A SLIT2 CLIC4 CABIN1 SLC16A3
P4HB FAM219A SMYD3 SNX14 IFIT2 RCAN1 RPS4X CRIM1 MSN EGFR AGAP1 RAD51B EXOC6B PCBP2 KIF1B ATG7 FNIP1 SEPTIN9 TLE4 BTBD9 PTPRM PPP1R18 JARID2 SEMA4A PHF3

Decreased expression (100):
MMP1, GAPDH, PRKG1, INHBA, FTL, COL1A1, STC1, NALF1, ADAMTS12, COL6A3, ATP13A3, SERPINE1, MMAB, TGFBI, TIMP1, ADGRB3, CAVIN1, SPARC, NDRG1, COL1A2, GREM1, OXR1, ZEB1, IER3, ITGB1,
SASH1, COL6A2, UACA, EMP1, TFPI2, PITPNC1, CLMP, CDH13, SEPTIN11, CALU, FAM13A, TPT1, TFPI, REV3L, KIAA1549L, TPM4, RPLP1, ANTXR2, ANXA2, INSIG1, TMSB10, CCDC102B, RPL37A, PDE3A, HSPA5,
SPAG9, YBX3, TXNRD1, COL5A3, ARHGAP24, FRMD4A, CD59, PRRX1, WNT5A, USP3, ABI3BP, HAS2, GOLGA4, ACTG1, TAF1D, CAV1, S100A6, SEC24D, RRBP1, RPS19, VCAN, LTBP1, ATP8B1, NPEPPS, TFG,
HS3ST3A1, NCKAP5, RFX8, RPL34, CLINT1, DCBLD2, HECW2, TMEM165, RPL35A, RAI14, MGST1, UBE2E2, LMAN1, TM4SF1, IL1B, SGIP1, MARCKS, GLIS3, DIAPH2, LOC112694756, NPTX1, PTPRG, RPS3, RPS24, PTMA
